CRCGN015_MCF10A.TP53.M_24H:I23
Homo sapiens, Harmonizome dataset Carcinogenome Chemical Perturbation Carcinogenicity Signatures

tryptophan 33.66 um perturbation at 24 h in MCF10A.TP53.M (Carcinogenome)

Set type: small molecule perturbation
Association: gene-small molecule perturbation associations by differential expression of gene following small molecule perturbation
Measurement: gene expression by L1000 assay

Increased expression (49):
SUV39H1, HBA1, VAV3, TIAM1, CNRIP1, GATA2, ACAA1, SNCA, COQ8A, TIMM22, HERC6, NFIL3, LYZ, TIPARP, SCAND1, ZNF324, HBB, IDH2, EPS8, MAGI1, VAMP2, SATB1, DCXR, STRN4, IGLL1,
REPIN1, PTGS2, DOCK4, DAPL1, WIF1, GNA11, NKRF, MPC1, RAB31, ARFGAP2, CPTP, MACROD1, RNF123, GABRA1, ARHGAP22, RFC5, RALY, CAPN1, PCDHGA5, AGR2, CENPB, RNF144A, MON1B, ZNF318

Decreased expression (71):
FOS, TRAPPC3, PGAM4, HMG20B, HEATR1, LAP3, CREB1, RPS5, TOMM20, FMOD, ANKRD10, RBM34, TTC1, MEAF6, S100PBP, GGPS1, AIM2, CNMD, DCPH1, TMEM47, ENO2, ASCC1, ATP6V0E1, KRT14, OXA1L,
MRPS15, CALCB, TCTN1, CRYZ, ZMPSTE24, BMPR1A, RFC2, PSMB2, AGO1, LRRC36, ABI2, EPHX3, KDM3A, ZMYM4, RMND1, LAPTM4A, HIBCH, CARHSP1, PAPSS1, TBCE, NAGK, AIDA, WDFY3, EEF1B2, ZNF638,
DKK2, CCDC90B, FAT4, ANXA6, MMS19, RTN4, MTR, CCSER2, WAPL, REEP5, RPS27A, ANXA2, ZNF143, NDUFS5, GNL2, TNNC1, COA4, ENO1, ECD, HNRNPH3, PIH1D1
